Organism: Homo sapiens
Source: Enrichr library LINCS L1000 Chem Pert
Set type: genes differentially expressed after treatment with a drug or compound
Resource: https://clue.io/

Up-regulated or higher (37):
ALMS1, ATP8A1, BMAL1, CD53, CD55, CDK19, CIB2, CPNE6, DOCK2, DYRK1B, GALNT10, GZMK, HEATR1, IL22RA1, ITGA8, ITGB3, KAZN, KRT16, LDLR, NPAS1, NR0B1, NR0B2, NR2F6, OR10J1, PMP22,
PMPCA, PNLIPRP2, PTMA, QKI, RARB, RASA1, TG, UCP3, WWC2, ZNF821, ZNF83, ZNF862

Down-regulated or lower (56):
ADH5 ADH7 APEH ARHGAP25 ARHGAP32 ARID3B ARID5B ARL4D ARPC2 BMP15 BNC2 BTG3 CACNB1 CAPN10 CARMIL1 CCND3 CD6 CDC25B CENPC COPZ2 CORO1A CTF1 CTRL CYP4A11 DNAJA3
DNM1 DR1 EED ELAC1 EML3 FAM13A FBXL12 FDFT1 GATA3 GPHN GPR137 HROB ICAM3 JADE2 JMJD6 JPT2 KIF14 KLHL21 MELK NNT RPL18 RPN1 SFN SH3BP5 SMNDC1
SOX11 TMCO1 TRMT5 URI1 USP14 ZNHIT2

Set: CPC018 HEPG2 6H-doxorubicin-10.0
